# CPC014 NPC 24H-s3002-10.0

Organism: Homo sapiens
Source: Enrichr library LINCS L1000 Chem Pert
Set type: genes differentially expressed after treatment with a drug or compound
Resource: https://clue.io/

Up-regulated or higher (35):
- ABHD5 (abhydrolase domain containing 5, lysophosphatidic acid acyltransferase)
- ADD3 (adducin 3)
- ALDOB (aldolase, fructose-bisphosphate B)
- ANGPT2 (angiopoietin 2)
- ANKRD1 (ankyrin repeat domain 1)
- AP3S2 (adaptor related protein complex 3 subunit sigma 2)
- APOC4 (apolipoprotein C4)
- ASGR2 (asialoglycoprotein receptor 2)
- ASPN (asporin)
- ATG12 (autophagy related 12)
- ATN1 (atrophin 1)
- BAZ2A (bromodomain adjacent to zinc finger domain 2A)
- BEST2 (bestrophin 2)
- BRCA2 (BRCA2 DNA repair associated)
- BRD3OS (BRD3 opposite strand)
- BTBD7 (BTB domain containing 7)
- CDK10 (cyclin dependent kinase 10)
- CEP57 (centrosomal protein 57)
- COIL (coilin)
- CRB1 (crumbs cell polarity complex component 1)
- DDX19A (DEAD-box helicase 19A)
- ECEL1 (endothelin converting enzyme like 1)
- ECM1 (extracellular matrix protein 1)
- FAS (Fas cell surface death receptor)
- FOXO3 (forkhead box O3)
- GABRA6 (gamma-aminobutyric acid type A receptor subunit alpha6)
- GOSR1 (golgi SNAP receptor complex member 1)
- KCNJ12 (potassium inwardly rectifying channel subfamily J member 12)
- PPP1R7 (protein phosphatase 1 regulatory subunit 7)
- PSMA7 (proteasome 20S subunit alpha 7)
- RB1 (RB transcriptional corepressor 1)
- RC3H2 (ring finger and CCCH-type domains 2)
- RNF128 (ring finger protein 128)
- TSPOAP1 (TSPO associated protein 1)
- UTP14A (UTP14A small subunit processome component)

Down-regulated or lower (48):
AKR1C3, CCDC33, PPIA, MFNG, ATP5PO, DTNA, DCP1A, SGCB, HAVCR1, RREB1, GMNN, CEND1, HSPA13, NPEPL1, SMC3, COPS8, HMOX1, SOX11, NQO2, COPS7B, IGFBP1, PPFIBP2, WNT7A, YTHDF2, ENOPH1,
WSB2, PKLR, RFPL2, PLXNA1, ATP2B2, SEC22B, KATNA1, EXTL1, MYCBP2, EDA2R, POU3F3, RPA1, DNAJB2, ARMH3, PHKA1, ALOX5AP, CMAS, RPL18, DSC2, RGS5, NOP14-AS1, PCBD1, REEP4
